# Down-regulated Genes In Cerebellum Of Dox Treated FRDAkd Mice After 4 Wk Rescue GSE98790

Organism: Mus musculus
Source: Enrichr library HDSigDB Mouse 2021
Set type: gene signatures collected for Huntington's disease research
Resource: https://www.hdinhd.org/

Genes (17):
Dok3, Cd70, Pdlim2, Fam234a, Mobp, Pdia4, Fxn, Creld2, Gpr17, Prxl2a, Hspa1a, Dpy30, Tmem100, Cryab, Rab31, Hspb1, Laptm5

Study: GSE98790
